Organism: Homo sapiens
Source: KnockTF
Method: differential expression after knockdown or knockout of a transcription factor or cofactor; direction is not given

Most changed genes, in the source's order (500):
LGALS3 TFF1 CEACAM6 HMGCS1 TMEM45B GDF15 INSIG1 S100P EGLN3 SQLE DHCR7 TSPAN5 CYP1A1 HMGCS2 IDI1 ANXA3 UGCG BAMBI FOXQ1 ITPRIPL2 FDPS KRT19 REG4 NSDHL MYOF
KRT80 EMP1 ANXA2P1 ACAT2 ANKRD1 MCM2 FADS1 GK5 GRIA2 SMAD9 SPINK1 NUCKS1 H2AC6 EBP TMED4 SCD HMGCR TAOK1 LXN KLF4 CRIP2 SCARB1 SHISA2 MARK2 AP1S1
TRNP1 KCNK12 ISG20 ADM TLE1 ERGIC2 UGT1A1 ELOVL6 CXCL8 DERA HNRNPL AGR3 TRIM48 MCM3 H4C3 DHCR24 TUBB2B PRSS2 SLC29A2 TK1 CAMKV TUFT1 PTDSS1 UAP1L1 UHMK1
GPX2 DUSP5 SAFB PJA2 PERP GRHL2 NPM3 PLEKHA5 CDC42EP5 XRCC3 TGFBRAP1 TMEFF2 SCGB2A1 UBE2Q2 ATAD2 FEN1 TXNL1 PI3 CTSO STC2 SNX12 PAPSS2 MVK VAMP8 PSCA
PLEKHH1 ACTR6 DDIT4 TRIM51 FGFRL1 LGALS4 NWD1 MSMO1 ELF3 LDLR BPNT1 SLC20A1 POLA2 GSN PPDPF NRIP3 DPYSL2 DDX21 RHOC ALDOC CDC25A PRKCH IDH1 IGFBP3 CYP3A5
ZFAND2A PHGDH CDC7 BACE2 ACTG1 GCAT SAT1 ST6GALNAC1 LITAF LOC642852 MCM5 SORL1 ECT2 NUP210 B3GALT6 CDCA5 SCNN1A TFRC NLK ACIN1 MTMR6 FAR1 TACC3 MCM6 SYT4
OCRL TLCD1 CUEDC1 TXNIP SLC35B2 FASN ID4 LRRC31 DDN PRR15L TYMS SNORD88B BAIAP2L1 MLEC RRS1 SNRPD3 IL10RB PPP2R1A HSD17B11 LMNB2 RAB13 UGT1A3 GALNT7 ANXA2 IHH
CHMP4C UBE2T UHRF1 PPM1H FRMD3 RASD1 SRPRA RAB40B SPHAR TRAP1 NDUFA5 PLA2G10 NEMP1 E2F2 PGD NPC1 RBM12B GINS2 PIGS MYT1 MAP3K5 SUPT16H MCM10 DDX27 FXYD3
CPLX1 FJX1 PDXP UBE2H LEPROT YY1 CEMIP SNX4 CIB2 LYZ ALCAM PLPP5 TBC1D3G OPTN S100A6 CDC42SE1 UBE2E1 IQGAP1 HSF1 FAM135A ACTR3 LIMS1 ZC2HC1A ZNF148 ADGRL1
APH1A ACLY CHCHD10 HNRNPAB SNORD32A NFIX HOXA13 COL5A2 TMEM154 RNF44 SCAND1 OXR1 PLXNB3 MRPL49 AGR2 PLSCR3 CLUH PPP3R1 TINF2 NT5DC2 SDCBP LRP10 SND1 IBTK MAT2A
ACOT8 RAB31 MTAP USP39 KCNN2 PUM2 CENPV IRF9 HNRNPH1 SCUBE2 CDC26 KLHDC2 SRP68 RB1CC1 PRSS23 DENND4B PAFAH1B3 PPP1R15A PLA1A CDC42EP2 HPGD MAPRE3 ASS1 SNORA21 ITPR1
CCNO NUDT19 IPO4 TMEM106A CYCS SLC25A23 MTHFD1 ZNF432 NDUFV1 SURF4 CERS1 SLC35F2 SH3BGRL2 AURKB CUX2 ENDOD1 SLC38A11 SLC6A8 EIF3A PPP1R9A TFF2 ZNF121 EGR1 NUP93 TMEM120A
LOC100144604 PELP1 TSPAN8 CCDC28A NME4 RAB20 POLE TUBA4A SNORA23 TMEM63B LONP1 CHAF1B SNORA26 CTBS WSB1 TRIP13 NCAPD3 INHBB SREBF1 RFC4 BRD3 MYO10 DPP4 ID1 GOT2
EFTUD2 BARD1 FICD CLDN7 KCNK1 TXNDC15 IPO13 NUP205 LOC723972 GSS IL13RA1 IFT74 APLN SULT1C4 TP53I13 DHRS3 ZFP36 CORO1B MTARC1 DDX24 RAB5A NR2C2AP SLC24A1 CNIH4 HOMER2
NMT2 CDT1 LRPPRC RIPPLY3 SEZ6 MTHFR LIG1 CHST10 RAB2B RABEP1 USP49 FIGNL1 PSENEN RNF115 SLC36A4 TPM1 RAD54L YPEL3 CHEK1 SUPT6H SAFB2 FAM111A TRIM28 EAF2 PRSS3
NFE2L2 TMX4 GLA NQO1 SNORD110 GRN FOXM1 LYPLA1 ZFP36L1 PTGER4 SNAP23 TIMELESS HLTF GEMIN4 ATOH8 H2BC12 IGFL1 RAPGEF2 CNNM1 ARL6IP1 GINS3 RNF145 TBC1D9 NCAPD2 FRG1
TKT SIGMAR1 TBX3 CHMP5 CAPN1 ARG2 LSM5 TACSTD2 SH2B3 ING2 SLC35A4 TSPAN1 SPRED1 HMGN4 HOXB13 ZNF608 ASF1B ZNF615 H2AC19 DECR1 SNHG14 CHD5 ZNF786 VPS36 RRAS2
GALNT18 CLTC LRBA LOC388588 TEX10 SNORD48 PGM3 NBL1 MT1X YBX1 SMNDC1 CERT1 MAP9 CSE1L KNTC1 OSBPL8 GPD1L FDFT1 WDR46 CYP51A1 PLCG1 XRCC6 PWAR5 ARPC5 PGRMC2
SERINC3 SYTL2 UTP23 NUP188 NCAPG2 ELOF1 TPP1 PEPD GLIPR1 ANXA1 RAI14 AUTS2 LSS IRAK2 ID2 PTP4A3 UAP1 BCHE TBC1D14 RAP1B NPTX2 SPOCK2 MCM4 CHURC1 UGDH
CHERP PFKFB4 TUBA3D PPAT GNL3L RNASEH2B ELOVL2 COPE LPXN IDH2 PTPN12 IPO5 SUGT1 PRPS1 GFPT1 SNORA27 MRPS2 NUP153 PLK4 RAB11FIP4 SLPI ENSA ATXN7L3 JPT2 CRABP2

Perturbed factor: MYB (DataSet_03_174)
